Perturbed factor: KLF5 (DataSet_03_151)
Organism: Homo sapiens
Source: KnockTF
Method: differential expression after knockdown or knockout of a transcription factor or cofactor; direction is not given

Most changed genes, in the source's order (500):
ALPP TGFBI SERPINA3 IFNA1 PROM1 KLRC4 FGG MMP21 LOC253573 GUCA2A KRT6A HYAL1 C8G NR0B2 RARRES2 PRSS37 LOC284294 SOSTDC1 STK32B OPN4 GJA1 DKFZp434L192 CP CSGALNACT1 CXCL6
FGB ORM1 LYG2 SHISA3 CD160 ULK1 SPIC IGFL1 OLFM4 CD300LF SLC39A12 TXNIP PRICKLE2 VNN2 ADGRE2 ID2B NUPR1 LHFPL1 LY6G6E GPC5 LILRA4 ANXA13 ITIH2 FAM9A TDRD9
INSC C8A KCNU1 TMEM156 MUCL1 GPR87 ADRA1B PDZD9 ANKRD34C DEFB114 MGC16025 SPZ1 FGL1 TMEM26 GABRA3 CALB1 GIP CNTN3 CCL27 ZNF546 GPA33 OR10A5 GRP PKD1L1-AS1 FBXO15
LONRF2 PCK1 SPRR2C ID3 DSC1 CCDC102B SNORA78 TGM1 C5 CLRN3 GBX2 LRP1B TLR1 ZNF541 KCNA6 SLCO6A1 GNMT SCGB2A1 UMODL1-AS1 MYO1A ATOH7 GALNT14 SPINK7 SLC7A10 CYS1
HSF5 KAAG1 P2RX1 DEFB127 IL17F BTBD16 CCDC83 VLDLR PATE2 RXFP2 KRT13 H3-4 LYPD1 DACT2 ASB5 DKK2 CDH9 TFF2 FIGLA BIN2 UST LPIN3 ATXN3L SPATA46 DNAJC12
SCN7A COL16A1 SPMIP3 FRMD7 UMODL1 CCDC122 POM121L8P PPBP CYP26A1 RSPH6A CRYAA C16orf89 HEG1 BLID ENTPD3 SERPINB2 DCDC2 BTG4 GHRH CDH17 INSM2 ANO1 SPINK4 HRH2 TCHH
PALMD HBZ TCN1 CFAP161 CST9L LOC283038 MVD TSPYL6 CNGA3 DYDC2 RFPL1 PAGE4 PIGA INHBE FBXL8 PDGFRL FGF8 ADGRF1 SCEL KANK4 SMCR5 VSIG1 VTCN1 CAGE1 ASPA
TMEM45A PCDHGC5 SEMG2 FTHL17 GOLGA6L6 KRT35 NANOS1 PRG4 SULT1E1 KLF17 MPND APBB1 OLFML2B TNFSF4 CLIC3 MAGEA4 GLYATL1 ANKFN1 ADH1C SSTR5 CHAT KRT2 S1PR4 LOC100288570 GNAT2
SHANK1 ATP8B4 ABCD2 KRT25 LY6D SPNS3 TMSB15B PDC LHFPL5 HYAL4 UBQLN3 KCNE1 S100A9 GAL3ST4 FRRS1 IGFBP4 CD180 PPM1J THEMIS MYBPC2 ZNF296 TNS2 ACTL9 CLEC2L FGF16
ANKRD34A ASIP C19orf33 PRM3 MMP26 CRACR2B MMP28 APRG1 UTF1 CRMP1 KMO MAEL CDH11 CTRB2 FABP2 TMEM95 CYP4F12 GUCA2B NEBL TTLL2 GPR17 C19orf73 CAPN9 GALR2 ZNF597
CNPY1 IL12RB2 MAFB GDPD3 CD7 CA6 WFDC13 KRTAP1-1 KRTAP9-9 KLF5 CD34 HSD17B11 FST TAC1 POMC LSP1 TCP10L3 SLITRK5 BEND2 SULT1B1 KCTD4 TAAR9 OR52A1 IFNK PLCD1
KCNN4 PTGER2 LCN1 UCN3 CD163L1 RUSC2 PURB ARSJ SPIN2A HAR1A CFAP57 NR3C2 MRAP2 MIA TGFBR3 ADAM3A PEG3 WNT4 LPAR5 LUM KIF12 IGFBP7 PDZK1 ZBTB8B PDZD7
GUCY2F PRKAR2B PLPP4 ZG16B IGFBPL1 OR5E1P LOC285419 NME5 GIMAP2 LAG3 TRIM72 TTC16 SMPX CDH10 NDST3 CDH16 C2orf80 POLM KCTD19 JAKMIP1 GAPT KLF1 GNA15 GC IYD
CCL24 PLA2G1B IAPP C7orf57 QTGAL MCTP1 COL6A3 GLOD5 LGALS9 MSTN GABRR3 POU4F3 ZNF439 POU5F1B ENHO ENTREP2 FAM187B GNG3 CCDC3 DYNLT5 CLDN2 TXLNB USP26 ARRDC4 BCL2L15
CPN2 PRSS30P ASPDH SLC45A1 MMRN1 DLEU7 FGA DGCR5 DEFB1 IZUMO2 SLITRK1 KRT31 PLIN4 DPY19L2 CCDC8 SLC34A2 GABARAPL3 SLC17A8 HLA-DQA1 NKX6-1 SIGLEC9 CHGB EPB42 STAT4 SLC12A8
KRT12 C2CD4A EDNRB TMEM35A GLI4 PLAC8 LPA DSCR8 LOC100133920 GPR3 RFX4 FAM163A PDHA2 ZNF257 CIMAP1C ZNF549 IQCF3 LGSN GPR63 OR10C1 TRIM58 DRD1 XCR1 SYNPR MBOAT1
FGFBP1 RNASE6 TSLP RPRM IL1RAPL1 OR5K1 ZNF208 SLCO5A1 SLC3A1 ANKRD45 SDR16C5 CST7 PIK3AP1 ARHGAP28 MMP13 LHFPL3 MYOM1 AMN1 CAPN11 UBE2DNL MTTP TAAR1 KRTAP4-4 AOAH LOC100130700
SLC16A7 GZMM CLEC3A PDE6A SUSD5 PCDH19 ANKS4B GRIP2 TNIP3 NLRP4 LY96 ASTN1 TCF24 KRT77 AMOT TMCC3 SERPINI2 P2RY4 BTLA PCSK7 DYRK4 SERPINA6 STBD1 KIR3DL1 PTGES
BCL11B FGF10 NLRP14 KDM3A LINC02860 TECRL ABLIM3 NKAPL GADL1 IL1RN TAS2R1 RPTN IL20 CRYAB GLTPD2 SCNN1G TOP1P2 PLN TTR CCL18 ID1 HHEX ANP32D RGS7BP C10orf62
SLC24A3 NRP1 NPVF CNTN5 APOH ADAMTS14 COL28A1 IGFL2 PIK3CD-AS1 FAM99B CSTL1 PHACTR3 CFI NCF2 RAET1E ADAMTSL5 SLC22A13 ARRDC3 CEBPD MS4A12 SLC15A1 EYS SNCAIP ESAM RASGEF1A
